Organism: Rattus norvegicus
Source: Enrichr library DrugMatrix
Set type: genes differentially expressed in rat or human cells and tissues after a compound
Resource: https://ntp.niehs.nih.gov/drugmatrix/

Up-regulated or higher (267):
Asgr1, P4hb, Ube2g2, Tram1, Rps7-ps20, Mtss1, Fgb, Fgf9, Acta2, A2m, Apcs, Gdf15, Slc25a20, Ssr3, Magt1, Tpt1, Abca8a, C17h6orf62-ps1, Isyna1, Fth1, Ndufb7, Sdf2l1, Selenop, Nudt4, Cdc50a,
Inhbe, Oas1k, Slc22a18, Serpina11, Cuta, Pgrmc2, Uso1, Cxcl1, Serp1, Ldhal1, Pxmp2, Csrp1, Prdx1, Sec11c, Srd5a1, Canx, Tardbp, Nipsnap1, Uqcrh, Gcgr, Rps8, Ndufb8, Snw1, Pdia5, Rack1,
Il6r, Amigo3, Tspan12, Prdx4, Fmo5, Lcn2, Stap2, Rpl10, Irak1, Rnf139, Ndufa3, Psmb4, Eci3, Polr2g, C2, C9, Cpn1, Cyp1a2, Tprg1l, Sec22b, Irf7, Srm, Tarbp2, Usp18, Zfp598,
Polg2, Psmb9, Tspan31, Mgst1, Smim14, Psmb10, Cycs, Psma6, Serpina3n, Rps10, Myh9, C1qa, Gabarap, Cideb, Cyp2c22, Zeb1, Emc3, Cp, Rpl32, F10, Cd302, Sub1, Vtn, Mrpl17, Plg,
Havcr1, Rpl6, C1qb, Selenow, Ung, Manf, Itih3, Atp5mf, Comt, Aspg, Srsf11, Plrg1, Gadd45a, Il1rap, Tmed2, Tmem248, Upb1, Cfl1, Adi1, Fah, Agt, Rpl29, Tnfrsf9, Serping1, Cfi,
Lcat, Prph, Serpina10, Carhsp1, Fkbp11, Ccdc47, Tsc22d1, Pemt, Nnt, Slc25a10, Prxl2b, Prkar2a, Cpb2, Erlec1, Dohh, Hspa5, Hsd17b6, Cldn3, Tmbim6, Tgm2, Rbis, C5h1orf210, Trir, Lamtor2, Nherf1,
Plac8, Suclg1, Orm1, Slc25a3, C4bpa, Ssr4, Rnd2, Arhgap8, Gsap, Cd63, Sec11a, Anapc5, Hnrnpm, Tmem9b, Apoa2, Clu, Proc, Tmem50a, Rps5, Uqcrc2, Maob, Dpys, Ppp2cb, Mst1, Vps29,
Acox3, Mrps16, Nipsnap3a, Rnf5, RGD1565889, Dusp11, Psmb2, Rnls, Kdelr2, Sdc2, Tmem97, Cyp7a1, Bsg, Arf5, C1s, Acad8, Egln1, Chpt1, Mgat4b, Bcas2, Abhd2, Sqor, Scp2, Lman1, Apoe,
Mtarc2, Sigmar1, Creld2, Slc22a7, Slc40a1, Pdia4, SULT1C1, Sec23b, Ei24, Vkorc1, Cnp, Timm23, C1qc, Selenof, Hspa13, Rarres2, Hmgn1, S100a16, Stard10, Itih4, Rps11, Rps20, Atp5f1d, Atp6v1c1, Ccl6,
Kat2b, Os9, Tmem254, Hp, Ssr2, Pabir1, C3, C4bpb, Cyp2c6, Rpsa, Cstb, Mrps12, Lgals3, Oaf, Tmem205, Hmox1, Pcolce, Dnajc3, Mbl1, Dstn, Stat3, Gck, Jak3, Fndc3b, Cope,
Pdia3, HSD3B, Tmem176a, Net1, Acsl1, Akap4, Rab5if, Ctsc, Nomo1, C13h1orf115, Tmed9, S100a9, Pecr, Cops9, Lbp, Psme1, Tm4sf4

Down-regulated or lower (333):
Aadac, Abcb11, Abcb6, Abhd14b, Acaa1b, Acaa2, Acadl, Acadm, Acads, Acadvl, Acat1, Acly, Acox1, Acsl4, Acsm2, Acy1, Adipor2, Adora3, Adtrp, Ahcy, Akr1a1, Akr7a3, Akt1, Alad, Alb,
Alcam, Aldh3a2, Amfr, Anapc11, Ang, Anpep, Apoa1, Apoa5, Apoc1, Arhgef19, Asgr2, Asic3, Tat, Atp1b1, Atp5f1a, Atp5mc1, Atp5mc3, Atp5pb, Atp6v0b, Avpr1a, Azgp1, Baat, Babam2, Bckdhb, Bkgd,
Bola1, Bzw1, Ca3, Cavin3, Cbs, Cd14, Cd8b, Cdo1, Cela1, Ces1c, Ces1e, Chst10, Churc1, Cisd1, Clcn1, Clk4, Clpx, Cmbl, Cnppd1, Copb2, Cops4, Copz1, Cox7a2l, Cox7b, Cpt1a,
Creg1, Crem, Crym, Csad, Csde1, Ctdsp1, Cth, Ctsf, Cul3, Cyb5a, Cyp2a2, Cyp2c11, Cyp2e1, Cyp2f4, Cyp3a18, Cyp3a23-3a1, Cyp4f6, Cyp51, Dab2ip, Ddc, Decr1, Depp1, Dgat2, Dhrs1, Dhtkd1,
Dnase1l3, Uox, Dpyd, Echdc1, Echdc2, Eef2, Ehhadh, Eif2s1, Enpp2, Ephx1, Ephx2, Esd, Ethe1, Fabp1, Fabp7, Fads1, Fads2, Fahd2a, Fbxo7, Fbxo9, Fcf1, Fcna, Fetub, Fmo1, Ftcd,
G0s2, G6pc1, Gamt, Gars1, Gbe1, Gckr, Gclc, Gclm, Gjb1, Gk, Glod5, Glul, Glyatl2, Gnmt, Gnpnat1, Grhpr, Gspt1, Gsta2, Gstm1, Gsta3, Gstt3, Gucy1b2, Haao, Hacl1, Hadh, Hadhb,
Hao2, Hectd1, Hibadh, Hmga2, Hmgcs1, Hprt1, Hrg, Hsd17b2, Hsd3b7, Hspa8, Hspe1, Ibsp, Idi1, Insig2, Insyn1, Kank1, Lamp1, Lamp2, Larp4b, Ldha, LOC100125365, LOC302085, Macrod1, Map2k5, Mcee,
Me1, Mgat3, Mgmt, Mif, Mogs, Mpc1, Mrpl15, Mrpl16, Mrpl28, Mrpl41, Mrpl9, Mrps25, Mrps33, Mrps35, Mvd, Napa, Naxd, Ndufa5, Ndufb5, Nedd4, Nfe2l2, Nlgn2, Nme1, Nme3, Npm1,
Nptxr, Nr1h4, Nrep, Nsdhl, Nudt16l1, Opa1, Osgin1, Otc, Pacc1, Pah, Papss2, Park7, Pbld1, Pccb, Pck1, Pebp1, Pfdn1, Pgam1, Pgap6, Pgrmc1, Phpt1, Pigr, Pklr, Plin3, Plpp3,
Pmvk, Pole4, Pon1, Popdc2, Ppa1, Ppp1cb, Ppp1r3c, Ppp2ca, Ppp4r3a, Prodh2, Psma5, Psmb3, Psmb7, Psmc2, Psmd13, Psme4, Psmg1, Ptgr1, Pxmp4, Rab29, Ran, Rbbp7, Rbp1, Rcbtb2, Rdh16,
Reep6, Retsat, RGD1309362, RGD1565157, Rhoa, Rmnd5a, Rnase4, Rpl10a, Rpl12, Rpl23, Rpl39, Rps19, Rrp7a, Samm50, Sar1b, Sc5d, Scarb1, Sdhb, Selenbp1, Sephs2, Serpina3c, Serpina3m, Serpind1, Sert1, Sf3b2,
Shmt2, Slc10a1, Slc22a1, Slc25a25, Slc25a30, Slc2a2, Slc37a4, Slc38a3, Slco2b1, Slpi, Smad5, Smpd1, Snrnp25, Sod1, Sparc, Spcs3, Spp2, Srrm2, Srsf5, St3gal6, Stac3, Stau1, Sult1e1, Sypl1, Tacr1,
Tars1, Tbca, Tbce, Tcp1, Tent2, Tfam, Tmem134, Tmem135, Tmem147, Tmem14c, Tmem256, Tmt1a, Tsku, Tst, Tuba1b, Tubb4b, Txn1, Txndc15, Ubl4a, Ugdh, Ugp2, UGT1A6, Urah, Use1, Usp3,
Vdac2, Vmp1, Vrk3, Wdr83os, Xylb, Zfp330, Zfp36l1

Gene list: Gentian Violet-18 mg/kg in Corn Oil-Rat-Liver-1d
